# ARID1A (DataSet_01_108)

Organism: Homo sapiens
Source: KnockTF
Method: differential expression after knockdown or knockout of a transcription factor or cofactor; direction is not given

Most changed genes, in the source's order (500):
CXCL1, CXCL8, IFI44L, MX1, CCL2, TMED5, IL6, CDK6, PRSS23, ISG15, IFITM1, CRISPLD2, KDELR2, GJA1, GDF15, EPSTI1, CTSV, TXNDC12, GLRX, IFI44, MAPK6, GBP2, IFI27, ACTA2, GBE1,
ITPK1, UAP1, IRF9, ULBP2, PPDPF, TFAM, JAG1, FAM32A, EDN1, TM4SF1, COL3A1, IFIT1, PPME1, HCP5, SLC45A3, UBAP2L, SAMD9, IFIH1, PHB1, TRIM8, FAM114A1, SPARC, COX10, SRPRA, RSL24D1,
ID3, STK39, CLTC, BST2, DNAL4, LCP1, PGK1, PCSK9, CDKN1A, TMPRSS11B, HSPA2, NKX2-2, CKS1B, RAI14, LAMC1, GABARAPL1, CBLB, PARP9, DUSP3, SMAD3, SINHCAF, OAS3, IFI16, SERP1, ELP4,
ERP27, STAT1, ZBTB4, PLAAT4, TNFSF9, SLC15A3, MGST2, KLF2, ARL5A, PLSCR1, LUM, OAS1, AGTRAP, HELZ2, LMCD1, USP18, MEF2D, IFIT3, NOTCH3, CCDC86, DCP1A, FAM117B, CEMIP, ADGRG6, SLC35G2,
NUAK1, TMEM200A, EEF2K, MX2, GPT2, NCOA7, LOC339535, MUL1, EFNB3, XAF1, RAB2B, NUDT21, TNFRSF21, AKR1B1, MUC1, EFCAB14, MAL, PPP1R14B, RAB5C, TET1, ABHD5, CLSTN2, SAT1, COL15A1, SCG2,
PFDN1, FERMT2, POLA1, ACTG2, HSPA9, IFI6, COL7A1, IER3, KCTD20, TRMT6, TBC1D2B, JPT1, TGFB2, SRF, DDAH1, PARP14, IFIT2, SLC44A3, NEU1, PLS1, HES1, TMEM9B, B4GALT5, PDE7B, RGS4,
ATP6AP2, CCN2, MAST2, B4GALT3, TMEM44, SHROOM3, GARRE1, INSIG1, GLCE, RFX5, IFITM3, ASAP1, NSMAF, YAP1, PARP12, BAZ2B, SECISBP2L, SUPT4H1, FST, LOC401397, ERAP2, TLE5, EBI3, ATP5MC1, IL1R1,
ZFP90, TMEM45A, NMU, FAR1, ARID5B, ABHD6, AIF1L, IL7R, CAV2, NFKB1, ISG20, PNMA2, BBS2, RPP40, CSRP2, SLC43A2, UBE2Q1, HMGCS1, SLC25A4, NAP1L5, SURF4, OTULINL, NMB, LSM6, TMEM9,
ABHD17C, TMEM140, TOR1B, TUFT1, MOK, STAG1, SCD, OLR1, NPPB, PPP1R13L, IDI1, RNU6ATAC, OAT, ABCA1, MFAP1, SPOCK1, HSPB8, POMT2, SHISA2, IGFBP3, EPHA2, KDM5B, LY96, OSBPL10, HNRNPUL2,
SERPINB7, RPL29, APPL2, DAB2, TNIP1, GBP3, GALNT2, MXRA5, FKBP10, PTS, HES4, CDH3, MARCKSL1, PIK3IP1, GLIPR1, HLA-F, ITM2B, TMEM214, FLNC, GLTP, ID4, NFKBIZ, TMEM154, HLA-B, SYTL4,
SH3PXD2A, ELK1, ARG2, EIF5A2, CCN1, MICB, PDXK, PRELID1, SDC4, ERRFI1, TMTC3, GFPT2, MAK16, NEDD4L, CRKL, WIPI1, SLC22A4, ETV6, DOCK2, RND3, RALY, LPL, RPN2, CLEC16A, OGFRL1,
GPR87, FBXO28, SOCS2, TRIM58, AEN, MEMO1, HOXA5, FAM120AOS, FAM234B, SNAP23, CHURC1, MTPN, SLC39A8, MED14, AURKB, FOXA1, ZNF33B, CLIC3, RASD2, DNAJB6, UCHL1, GSK3B, SEPHS1, CPOX, SNHG9,
NPC1, PHLDB2, CPA3, SMARCD1, SLC25A23, A4GALT, QPRT, ALPK2, PHF21A, SNORD36A, MFNG, REXO2, UBE4B, KLHL24, VEGFC, RDX, CRYL1, OAF, POLG2, KPNA6, SNORD96A, HMGB2, IL27RA, PPM1F, CDH4,
CA9, ALOX5AP, DHX58, LIMS2, MSRB3, SLC27A2, MAN2B2, OSBP, ZNF260, BCL9, ZC3H12A, KLF13, FMN2, CNKSR3, SHROOM2, MSC, EPB41L5, PDGFRB, CANT1, ATXN1, CD55, PTGES, TMEM167B, DLG1, ARHGDIB,
HECTD3, ARFGEF2, STAT2, PLIN5, TSEN2, ACTBL2, CYRIB, TMEM40, NEK1, DOCK11, SP110, SIK3, ELF1, REN, PELP1, BLOC1S6, HEG1, IGFBP7, SKA1, SACS, PSMB9, STK17A, HLA-H, IFI35, SIDT2,
OLFML2B, PSMD14, ETV5, NCKAP1, CHRAC1, ABHD3, COQ3, ATL3, LMTK3, FAM91A1, REEP1, ARRDC4, BTN3A2, HERC1, KRT80, SLC39A6, ANKRD37, LY6E, TLK1, UBA7, SCNN1A, TMEM185B, CKB, ITGB3, BMP2,
ZZEF1, HLA-G, MCU, PMM2, NFKBIA, AOX1, PTPRF, ZNFX1, CLDND1, RAB5B, GYG1, TSPAN31, SLC44A2, ARHGAP42, NGRN, MVP, DIPK1A, GINS3, IFNLR1, LOC401127, ANKDD1A, CCDC81, FUCA1, BBX, AP3M2,
DMKN, TRPC6, KBTBD2, GOPC, VCAN, GGNBP2, HTATIP2, TNFRSF12A, EGF, TAF5, LIMCH1, PAFAH1B1, FZD6, SULF1, PSPH, RNF138, CYTL1, TMEM150A, SLC1A3, LMBR1, SFTA1P, MICA, PSKH1, SESN1, RPRD1A,
CEACAM1, CYTH1, DNAJC12, FOXJ3, COX17, ABTB1, HLA-E, MARCKS, OTUD6B, MAGED1, TMUB1, CALR, DMAC2, KIF3A, HMGCR, CCNG2, MRPL17, MT1E, TESK1, PDIK1L, CBX5, CDR2, CD59, AIMP2, HSPA5,
RBP1, NDUFA8, HSPA14, FOXF2, ACVR1, CDKN1B, MNT, GRAMD1A, ADAMTS5, CNTRL, SCN4B, SLC9A6, UCA1, SRP72, EFNA1, SLC46A3, PHC1, EPAS1, ATG3, ZSWIM6, NCAPD3, HEYL, HNRNPA0, ATXN2, FADD
